Organism: Homo sapiens
Source: Harmonizome dataset LINCS L1000 CMAP Signatures of Differentially Expressed Genes for Small Molecules
Set type: small molecule perturbation
Association: gene-small molecule associations by differential expression of gene following small molecule perturbation
Measurement: gene expression by L1000 assay

Increased expression (33):
- RETREG3 (reticulophagy regulator family member 3)
- SCYL3 (SCY1 like pseudokinase 3)
- CRISPLD2 (cysteine rich secretory protein LCCL domain containing 2)
- TUBB2A (tubulin beta 2A class IIa)
- RND3 (Rho family GTPase 3)
- TFPI2 (tissue factor pathway inhibitor 2)
- STAT1 (signal transducer and activator of transcription 1)
- CLU (clusterin)
- CHAC1 (ChaC glutathione specific gamma-glutamylcyclotransferase 1)
- AGTR1 (angiotensin II receptor type 1)
- PLAC8 (placenta associated 8)
- GRB14 (growth factor receptor bound protein 14)
- NDRG2 (NDRG family member 2)
- COBL (cordon-bleu WH2 repeat protein)
- STAT3 (signal transducer and activator of transcription 3)
- PEG3 (paternally expressed 3)
- AHNAK2 (AHNAK nucleoprotein 2)
- CXCL8 (C-X-C motif chemokine ligand 8)
- BNIP3 (BCL2 interacting protein 3)
- DSP (desmoplakin)
- NR2F2 (nuclear receptor subfamily 2 group F member 2)
- PAK1 (p21 (RAC1) activated kinase 1)
- BST2 (bone marrow stromal cell antigen 2)
- MT1M (metallothionein 1M)
- ECI2 (enoyl-CoA delta isomerase 2)
- CHL1 (cell adhesion molecule L1 like)
- TM9SF3 (transmembrane 9 superfamily member 3)
- SERPING1 (serpin family G member 1)
- SHOC2 (SHOC2 leucine rich repeat scaffold protein)
- GATM (glycine amidinotransferase)
- MT1F (metallothionein 1F)
- GULP1 (GULP PTB domain containing engulfment adaptor 1)
- SLC4A4 (solute carrier family 4 member 4)

Decreased expression (48):
- 1060P11.3
- AHR (aryl hydrocarbon receptor)
- AKR1B10 (aldo-keto reductase family 1 member B10)
- AKR1C1 (aldo-keto reductase family 1 member C1)
- AKR1C2 (aldo-keto reductase family 1 member C2)
- AKR1C3 (aldo-keto reductase family 1 member C3)
- ALCAM (activated leukocyte cell adhesion molecule)
- ALOX5 (arachidonate 5-lipoxygenase)
- ANO1 (anoctamin 1)
- ARL4C (ARF like GTPase 4C)
- BAX (BCL2 associated X, apoptosis regulator)
- BHLHE41 (basic helix-loop-helix family member e41)
- CD1E (CD1e molecule)
- CD74 (CD74 molecule)
- CD86 (CD86 molecule)
- CEACAM5 (CEA cell adhesion molecule 5)
- CEACAM6 (CEA cell adhesion molecule 6)
- COL8A2 (collagen type VIII alpha 2 chain)
- COLEC12 (collectin subfamily member 12)
- CRELD2 (CRELD disulfide isomerase 2)
- CTSK (cathepsin K)
- DNMT3A (DNA methyltransferase 3 alpha)
- DPYSL2 (dihydropyrimidinase like 2)
- GUCY1A1 (guanylate cyclase 1 soluble subunit alpha 1)
- HPGD (15-hydroxyprostaglandin dehydrogenase)
- IPO13 (importin 13)
- IRAK3 (interleukin 1 receptor associated kinase 3)
- KCNN4 (potassium calcium-activated channel subfamily N member 4)
- KMO (kynurenine 3-monooxygenase)
- KYNU (kynureninase)
- MAF (MAF bZIP transcription factor)
- MAN1A1 (mannosidase alpha class 1A member 1)
- MB (myoglobin)
- MDK (midkine)
- MTSS1 (MTSS I-BAR domain containing 1)
- NCF2 (neutrophil cytosolic factor 2)
- PAN2 (poly(A) specific ribonuclease subunit PAN2)
- PFKP (phosphofructokinase, platelet)
- PTPRO (protein tyrosine phosphatase receptor type O)
- RAPGEF5 (Rap guanine nucleotide exchange factor 5)
- S100A8 (S100 calcium binding protein A8)
- SH3TC1 (SH3 domain and tetratricopeptide repeats 1)
- SHB (SH2 domain containing adaptor protein B)
- SULF1 (sulfatase 1)
- TIMP3 (TIMP metallopeptidase inhibitor 3)
- TMT1A (thiol methyltransferase 1A)
- TNS3 (tensin 3)
- TPSAB1 (tryptase alpha/beta 1)

Gene set: BRD-K80700417_SGI-1776_HT29_24_h_0.04_um
